Organism: Homo sapiens
Source: Enrichr library LINCS L1000 Chem Pert
Set type: genes differentially expressed after treatment with a drug or compound
Resource: https://clue.io/

Up-regulated or higher (40):
CAPN9, ST3GAL6, ERBB3, PROS1, BIRC2, ACTB, AP2S1, CCNA2, CDHR1, CLEC4A, CDT1, ABI2, CTRB2, CHKB, PMPCA, NPAS1, KRT31, CDC27, MRPL12, GTF2H3, PLEKHH3, AKR1C2, HK1, CAPN10, HEBP1,
APOC4, ABI3BP, EBP, ERLIN1, NR2F6, ITGB3, TP53, PNLIPRP2, RARB, PKP3, CAPN1, NUDT7, CYTH2, NMT1, GNAI2

Down-regulated or lower (22):
- ALX3 (ALX homeobox 3)
- ARHGAP22 (Rho GTPase activating protein 22)
- CEP290 (centrosomal protein 290)
- COBLL1 (cordon-bleu WH2 repeat protein like 1)
- CR2 (complement C3d receptor 2)
- CTTN (cortactin)
- DPP6 (dipeptidyl peptidase like 6)
- EED (embryonic ectoderm development)
- FHL1 (four and a half LIM domains 1)
- GTF3C2 (general transcription factor IIIC subunit 2)
- HUNK (hormonally up-regulated Neu-associated kinase)
- HUS1 (HUS1 checkpoint clamp component)
- ITGA2B (integrin subunit alpha 2b)
- LINC01565 (long independently transcribed non-coding RNA 1565)
- NPC1 (NPC intracellular cholesterol transporter 1)
- PDE4DIP (phosphodiesterase 4D interacting protein)
- PRAF2 (PRA1 domain family member 2)
- SH3BP5 (SH3 domain binding protein 5)
- TNIP1 (TNFAIP3 interacting protein 1)
- ZNF93 (zinc finger protein 93)
- ZPBP (zona pellucida binding protein)
- ZRSR2 (zinc finger CCCH-type, RNA binding motif and serine/arginine rich 2)

Gene list: CPC016 HT29 6H-BRD-A75409952 (wortmannin)-10.0
